Artificial Escape Xci Cdkl5 GSE137663 2
Homo sapiens, Enrichr library RNAseq Automatic GEO Signatures Human

Study: GSE137663
Set type: genes differentially expressed between conditions of a GEO RNA-seq study

Up-regulated or higher (250):
ABHD14A-ACY1 ABHD17A ABI3BP AC004967.7 AC004980.7 AC010980.2 ACAP3 ADAM8 ADAMTS10 ADAMTS18 ADGRB1 AHSA2P AJM1 AMH ANKRD16 APBB3 ARFGAP1 ARHGAP36 ARHGEF4 ARMC5 ASIC4 ASPHD1 ATAD3B B4GALNT4 BBC3
BCHE BGN BMS1P8 C17orf67 C20orf204 C8orf82 CA11 CAPN10 CAPS CARD9 CASKIN1 CATSPERQ CBARP CBX4 CCDC159 CCDC61 CCDC78 CCDC92B CD248 CDK10 CEBPA CENPT CERS1 CFAP119 CH17-5A7.1
CHKB-CPT1B CHMP4BP1 CHST13 CHTF18 CLASRP CNGA1 CROCC CYSRT1 DCN DKK2 DLX5 DND1 DOC2A DUSP2 DVL1 DYRK1B E4F1 EDNRA EGFL8 EME2 ENGASE ENPP2 ESRRA EXD3 FAM171A2
FAM20C FAM229A FAM238B FAM43A FBLL1 FBRSL1 FBXL6 FJX1 FOXC1 FZD2 FZD7 GAL3ST3 GATD1 GHDC GLI4 GP1BB GPSM1 GSTT2 H2AC19 H2AC25 H2AC6 H2BC6 H2BC8 H4C14 H4C15
HDAC10 HERC3 HEXD HGFAC HMX1 HOXD9 HSF4 ID4 IDUA IFI44L INO80B IRF2BP1 IRX3 JUN KCNG1 KIFC2 KLHL17 LBX2 LEF1 LMO4 LRRC45 LTB4R LTBP4 MAB21L1 MAFB
MAMDC4 MAN2C1 MAP3K10 MAPK15 MARCHF11 MCRIP2 MECOM MEX3D MIB2 MICOS10-NBL1 MMP23B MMP25 MSRB3 MST1 MST1P2 MXRA8 MYC MYL11 MYLIP MZF1 NECAB2 NECAB3 NECTIN2 NEIL1 NPEPL1
NRG2 NSUN5P2 NTNG1 PABPN1 PAQR6 PARP10 PCED1A PCSK4 PDE6B PDF PEX6 PHLDA3 PIDD1 PKDCC PLEKHA4 PLEKHN1 PLPPR3 PMF1-BGLAP POLRMT POU4F2 PPOX PPP1R37 PRPH PRRT3 PRSS27
PSD QTRT1 RHBDL1 RHOB RHPN1 RING1 RP11-146B14.1 RP11-178C3.8 RP11-192H23.4 RP11-744K17.8 RP13-608F4.5 RP5-994D16.12 RPL14P1 RSAD1 RTP5 SAMD11 SCARF2 SCNN1D SCRIB SCRN2 SELENOO SEMA3B SH2B2 SHOX2 SIX5
SLC10A4 SLC12A9 SLC22A9 SLC75A1 SLITRK6 SNORC SNRNP70 SPTBN4 SRRM3 STX4 TAF1C TAMALIN TBKBP1 TBX18 TBX2 TCAP TLX2 TM7SF2 TMEM132A TMEM175 TMEM240 TMEM259 TMEM74B TNFRSF25 TOP3B
TRIM65 TRMT1 TRMT2A TTC36 TWIST1 UBALD1 UBE2M ULK3 UPK3BL1 VMO1 VPS51 WASH6P WDR86 YJEFN3 ZFTRAF1 ZGPAT ZNF503 ZNF513 ZNF579 ZNF668 ZNF692 ZNF696 ZNF747 ZNF787 ZNF865

Down-regulated or lower (250):
AC026348.1, AC069368.3, ACTA2, ACTG2, ADAM12, ADAM9, ADD3, AL513122.2, ALCAM, ALPK2, ANKRD1, ANOS1, ANXA2, ANXA3, ARHGDIB, ATP8B1, ATP8B3, ATXN1, B3GALNT1, B4GALT1, BDKRB1, BDKRB2, BHLHE40, BIRC3, C1R,
C1S, C3orf52, CALD1, CAVIN1, CCDC80, CCKAR, CCL2, CCN1, CCN2, CD274, CD44, CDK6, CEMIP, CHST11, CKAP2L, CLVS2, CNTN1, CNTNAP2, COL11A1, COL3A1, COL5A1, CPA4, CREB3L1, CRIM1, CSF1,
CSRNP1, CTD-3138B18.4, CXCL12, DDAH1, DDX60, DPP10, DPYSL3, DRAM1, EEIG2, EGFR, ENC1, ENDOD1, EPPK1, ERICH5, EVA1A, EVC2, EYA1, FAR2, FBXL21P, FGF5, FILIP1, FILIP1L, FN1, FOXO1, FSTL1,
GALNT4, GALNT6, GAREM1, GAS2L3, GBP1, GDF6, GFRA1, GLIPR1, GLIS3, GNG12, GPC3, GPC4, GPD2, GREM1, GRM8, HBEGF, HEG1, HLA-B, HMGCS1, HNMT, HRH2, HS6ST2, HSPA2, HTRA1, ICAM1,
IL13RA1, IL20RA, IL32, IL4R, INSM2, IQGAP2, ITGA11, ITGA2, ITGA3, ITGA5, ITGA6, ITGB5, JAG1, JPH2, KIAA0040, KIRREL1, KRT18, LAYN, LIFR, LMO7, LMOD1, LOX, LOXL2, LPCAT2, LPP,
LRRC17, LRRC8B, LRRC8C, LTBP1, LYN, LYPD6, MALL, MAML2, MATN2, MBNL2, ME3, MEST, MICAL2, MID1, MSANTD3-TMEFF1, MYLK, MYO1D, MYO1H, NEDD9, NELL2, NIBAN1, NIPAL4, NLGN1, NPPB, NPY,
NRP1, NRP2, NT5E, NUAK1, NXPH2, OGFRL1, OLFML2A, OLFML2B, OSMR, OTULINL, PALLD, PALM2AKAP2, PALMD, PARP14, PDE4D, PDE5A, PDLIM1, PDLIM5, PEG10, PGM2L1, PHLDB2, PI15, PIWIL1, PLAT, PLD1,
PLS3, PPL, PROM1, PROS1, PRSS23, PSG5, PTGR1, RASSF2, RD3, RDH10, RHOU, RNF212, RP11-287D1.3, RP11-313J2.1, RP11-438J1.1, RP11-656G20.1, S100A10, SAMD9, SEL1L3, SEMA3A, SEMA3D, SEMA3F, SERAC1, SERPINA5, SERPINE1,
SERPING1, SERTM2, SFRP1, SLC18A1, SLC25A40, SLC27A6, SLC30A1, SLC43A3, SLC44A5, SLC5A7, SLC6A2, SNX10, SOX6, SPARC, SPOCK1, SPTB, SQOR, SSX2IP, STAG2, STARD13, STARD4, STOM, SYNJ2, SYT4, SYT7,
TAGLN, TCIM, TENT5C, TES, TGFB2, TGFB3, TGM2, THSD4, TJP2, TNFRSF19, TPM1, TRAF1, UBE2F-SCLY, UGT8, USP53, VAT1L, VCAM1, WNK4, ZNF107, ZNF518B, ZNF678, ZNF699, ZNF724, ZNF729, ZNF826P
